Organism: Homo sapiens
Source: Enrichr library LINCS L1000 Chem Pert
Set type: genes differentially expressed after treatment with a drug or compound
Resource: https://clue.io/

Up-regulated or higher (59):
AAK1, ABI2, ACKR1, ALDH3A1, ALOX5AP, ANK1, AP2S1, ARID4B, ATP6V0C, ATP6V1C1, ATRAID, BNIP3, CAD, CALCRL, CALU, CCNC, CCZ1, COPS8, CTSL, CYP2A7P1, DLD, DTNA, DUSP7, EAPP, FRMPD4,
GAPDH, GNAT1, HAVCR1, HNRNPL, IFT74, IMPDH1, ITGB4, ITGB6, KDM4A, KNG1, KRIT1, LDLRAP1, LHX1, LIMCH1, LLPH, MTHFD2, MVB12B, NOX4, NPR2, NRF1, NRXN2, PATJ, PEBP1, POU4F2, PRNP,
PTPRC, RPAIN, TCP11L1, TGM2, TXNRD1, USP7, WNT7A, WSB2, ZNF10

Down-regulated or lower (73):
- ABHD2 (abhydrolase domain containing 2, acylglycerol lipase)
- ACO1 (aconitase 1)
- ACSBG1 (acyl-CoA synthetase bubblegum family member 1)
- ADCY2 (adenylate cyclase 2)
- AKR1C1 (aldo-keto reductase family 1 member C1)
- ALDH1L1 (aldehyde dehydrogenase 1 family member L1)
- AOAH (acyloxyacyl hydrolase)
- ARHGAP28 (Rho GTPase activating protein 28)
- ARHGEF7 (Rho guanine nucleotide exchange factor 7)
- ARTN (artemin)
- ASB4 (ankyrin repeat and SOCS box containing 4)
- ASGR2 (asialoglycoprotein receptor 2)
- ASS1 (argininosuccinate synthase 1)
- ATP2B1 (ATPase plasma membrane Ca2+ transporting 1)
- ATP2B2 (ATPase plasma membrane Ca2+ transporting 2)
- ATP9B (ATPase phospholipid transporting 9B)
- ATXN10 (ataxin 10)
- ATXN7L1 (ataxin 7 like 1)
- AURKA (aurora kinase A)
- BAHCC1 (BAH domain and coiled-coil containing 1)
- BCL7A (BAF chromatin remodeling complex subunit BCL7A)
- BLNK (B cell linker)
- BLOC1S1 (biogenesis of lysosomal organelles complex 1 subunit 1)
- BZW1 (basic leucine zipper and W2 domains 1)
- CA12 (carbonic anhydrase 12)
- CBLL1 (Cbl proto-oncogene like 1)
- CCDC40 (coiled-coil domain 40 molecular ruler complex subunit)
- CCDC81 (coiled-coil domain containing 81)
- CCND1 (cyclin D1)
- CCR2 (C-C motif chemokine receptor 2)
- CEP135 (centrosomal protein 135)
- CNOT3 (CCR4-NOT transcription complex subunit 3)
- CNOT8 (CCR4-NOT transcription complex subunit 8)
- CNTN2 (contactin 2)
- COG2 (component of oligomeric golgi complex 2)
- COLGALT2 (collagen beta(1-O)galactosyltransferase 2)
- COPE (coat protein complex I subunit epsilon)
- CPNE6 (copine 6)
- CPS1-IT1 (CPS1 intronic transcript 1)
- CREBL2 (cAMP responsive element binding protein like 2)
- DDX19A (DEAD-box helicase 19A)
- DHRS2 (dehydrogenase/reductase 2)
- DLG3 (discs large MAGUK scaffold protein 3)
- DUOX2 (dual oxidase 2)
- DYRK1B (dual specificity tyrosine phosphorylation regulated kinase 1B)
- ERG (ETS transcription factor ERG)
- FBLN1 (fibulin 1)
- GABRA4 (gamma-aminobutyric acid type A receptor subunit alpha4)
- GCAT (glycine C-acetyltransferase)
- GNG5 (G protein subunit gamma 5)
- GTF3C2 (general transcription factor IIIC subunit 2)
- H4C4 (H4 clustered histone 4)
- HESX1 (HESX homeobox 1)
- HIKESHI (heat shock protein nuclear import factor hikeshi)
- HLF (HLF transcription factor, PAR bZIP family member)
- HLTF (helicase like transcription factor)
- IDS (iduronate 2-sulfatase)
- IFI44L (interferon induced protein 44 like)
- IFNA2 (interferon alpha 2)
- KRT4 (keratin 4)
- LDAH (lipid droplet associated hydrolase)
- LOC644450
- MRPS16 (mitochondrial ribosomal protein S16)
- OPLAH (5-oxoprolinase, ATP-hydrolysing)
- PIERCE1 (piercer of microtubule wall 1)
- PMM2 (phosphomannomutase 2)
- PPP2R3C (protein phosphatase 2 regulatory subunit B''gamma)
- RACK1 (receptor for activated C kinase 1)
- RAD50 (RAD50 double strand break repair protein)
- RAI14 (retinoic acid induced 14)
- RNF128 (ring finger protein 128)
- SLC35F6 (solute carrier family 35 member F6)
- TMEM267 (transmembrane protein 267)

Gene set: CPC015 PHH 24H-psb 06126-10.0
